Organism: Homo sapiens
Source: Enrichr library LINCS L1000 Chem Pert
Set type: genes differentially expressed after treatment with a drug or compound
Resource: https://clue.io/

Up-regulated or higher (33):
ADGRB1 ADH5 AKR1C1 AMZ2 AP3S2 ARHGAP25 ARID3B ASAP3 ATRX ATXN7L1 BABAM2 BAHD1 BCR C2orf68 C2orf72 C6orf62 CACTIN CDH2 CENPM CEP135 CEP85 CGREF1 DENR ELP4 FOXG1
FRS2 GP9 GPATCH8 HCG4B PRKAR1A PRKAR1B PTK2B TIPARP

Down-regulated or lower (46):
ATP1B1, BEX4, BNIP3, COPS7B, COPS8, CUL9, CXCR5, DTX2, EDA2R, GABPB1, HNRNPA3, IL22RA1, JUN, KLHL26, KRIT1, L1CAM, LAMB4, MIA2, NOS2, NPAS2, NPEPL1, NQO2, NR2E3, NR4A3, NTRK2,
OPRM1, OR10J1, PPFIBP2, PPIA, PPID, PPP1R14B, REEP4, RGS10, RPA1, RREB1, SLC26A1, TAF6, TBC1D1, TG, TM4SF1, TMT1A, UBR7, USP15, WNT7A, WSB2, ZWILCH

Gene set: CPC020 HT29 6H-flecainide acetate-10.0
